Heat-Shock 90 Metazoan-Specific Module GSE126151 1
Homo sapiens, Enrichr library RNAseq Automatic GEO Signatures Human

Study: GSE126151
Set type: genes differentially expressed between conditions of a GEO RNA-seq study

Up-regulated or higher (250):
ABHD4, ACHE, ADGRD1, AHSA1, AHSA2P, AKAP17A, ALDH1A2, ALX4, ANKMY2, ANXA1, ARFGAP3, ARG2, ARL6IP1, ARMCX1, ARMCX3, ARRDC3, ATG2A, ATP2C1, ATPSCKMT, AZI2, BAG2, BAG3, BCKDHA, BHLHA15, BRD8,
BST2, BTN2A2, BTN3A1, BTN3A3, C17orf67, CACYBP, CALR, CCDC117, CCDC163, CCDC174, CCNB1, CCNG1, CCNG2, CCT3, CCT4, CCT6A, CDKN2C, CENPA, CHD3, CHORDC1, CKS2, CLDN12, CLIC2, CLK1, CLTC,
CLU, COPA, COQ8A, CRYAB, CRYZ, CSF1, CTD-2521M24.13, DEDD2, DERL3, DNAJA1, DNAJB1, DNAJB11, DNAJB4, DNAJB5, DNAJB6, DNAJB9, DNAJC3, DUSP3, EAPP, EARS2, EFCAB7, EFEMP1, EGF, EIF2AK2, EIF2AK3,
EIF4B, ENGASE, EPB42, ERLEC1, ERO1B, FBXL20, FBXO16, FBXO32, FICD, FKBP4, FLNC, FXR1, GBP2, GEM, GFM2, GLG1, GLRX, GMPPB, GOLGA2, GOLGA5, GOLGB1, GOLPH3L, GOSR2, GPHRA, GPHRB,
GPX8, GTF3C3, HBP1, HERPUD1, HJURP, HMGCS1, HPRT1, HSD17B7, HSP90AA1, HSP90AB1, HSP90B1, HSPA1A, HSPA1B, HSPA1L, HSPA4, HSPA4L, HSPA5, HSPA8, HSPB1, HSPD1, HSPE1, HSPH1, HYLS1, HYOU1, ING1,
INHBE, JUN, KIF20A, KLHL12, KLHL24, LCP1, LRIF1, LRRC59, MANF, MARCHF8, MBNL2, MBOAT7, MCU, MGAT2, MICB, MKNK2, MMP19, MORC4, MORF4L2, MRPL18, MTARC2, MUM1, MXD1, MYO7A, NAV2,
NEIL2, NEK2, NGFR, NR1D2, NRDE2, OSER1, OSGIN1, P4HA1, P4HA2, PDIA3, PDIA4, PDIA6, PEAR1, PGGHG, PGK1, PGM3, PLOD1, PNMA8A, PNRC1, PPID, PPP1R3B, PPP1R3C, PRDM4, PTGES3, RANBP10,
RBM23, RBM39, RBM5, RGPD2, RIOK2, RPL29P11, RSRC2, RWDD2A, SACK1D, SAMTOR, SARAF, SEC24D, SEC61A1, SEL1L, SELENOK, SELENOW, SERHL2, SERP1, SERPINH1, SHC1, SLC25A36, SNX3, SOD1, SP6, SPATS2L,
SRSF5, SSR1, ST13, STAT2, STBD1, STIP1, STT3A, SUGT1, SURF4, SYVN1, TBC1D15, TCP1, TIMM10B, TMED10, TMEM39A, TMEM70, TMEM97, TP53BP1, TPD52L2, TRAF6, TRIM2, TRIM5, TRPC4AP, TSPAN13, TSPYL1,
TSPYL2, TSPYL4, TTC5, TTK, TTYH2, UBC, UBE2H, UBE2O, UGDH, UPRT, USP13, USP51, USPL1, VIPAS39, WHRN, YPEL4, ZC3HAV1, ZFAND2A, ZFYVE1, ZMYND8, ZNF10, ZNF280A, ZNF500, ZNF697, ZSCAN26

Down-regulated or lower (250):
ABCA3, ACTN4, ACVRL1, ADAM19, ADAMTS10, ADAMTS14, ADCY3, AEN, AGFG2, AKAP19, ALDH1B1, ALKBH2, AMIGO2, ANKRD55, ANKS6, AOC2, AOC3, APOL4, ARHGAP22, ARL15, ARL4A, ARRDC2, ASPNAT, ATXN1, AVIL,
BAMBI, BCL2L1, BCL2L11, BCL3, BHLHE40, BICDL1, BTG1, BYSL, C21orf58, C2CD2L, CASS4, CASZ1, CAVIN1, CBFA2T3, CCDC86, CCND1, CCND2, CD101, CD33, CD69, CDCA7L, CDK5R1, CEACAM19, CH17-472G23.1, CH507-9B2.5,
CHCHD4, CHST11, CISH, CLBA1, CLDN5, CMPK2, CNOT10, CPXM1, CSRNP1, CYP1A1, DAB2, DLX4, DPYSL5, DUSP5, DUSP7, EGR1, EHBP1L1, EIF4HP2, ENC1, EPAS1, ETV5, FANCL, FBXO10, FCGR1A, FCGR1BP,
FOS, FOXI1, FRMD5, GADD45A, GATA2, GDF15, GFOD1, GIT1, GLIS2, GPR153, GPR3, GPRIN1, H4C8, HCN3, HEMK1, HHEX, HNRNPCP4, HOXB2, HS3ST3B1, ICMT, ID1, ID2, ID3, IER2, IER3,
IFNAR2, IKZF4, IL10RA, IL6, IRS1, ITGB5, ITPRIP, JAG2, JUNB, KCNK5, KCTD13, KIF21B, KIF28P, KIFC3, KLF16, KLF2, LHX6, LMOD1, LRRC8C, LTBP2, LYAR, MAFF, MAK16, MAP3K14, MAPKBP1,
MCM6, MEX3B, MFHAS1, MINDY4, MMD, MRM1, MRPL17, MUC20, MUC20P1, MYB, MYC, MYEOV, MYLK2, N4BP3, NAB2, NACC2, NIFK, NLE1, NOP16, NOP2, NPIPB6, NR2F2, NR4A1, NTRK1, OPN3,
P2RY11, PAK1IP1, PAK6, PBX3, PCGF6, PDE4DIP, PDSS1, PDXP, PHLDA1, PIM1, PIM2, PLAAT3, PLAU, PLK3, PLXNA1, PNO1, POU2AF1, PPAN-P2RY11, PPRC1, PROZ, PTAFR, PWP2, QRICH2, RASGRP2, RBM38,
RDH10, RELT, RFLNB, RHOH, RNF144A, RP11-552F3.12, RRP15, RRS1, RSAD2, RUNX1, SACK1A, SAMD11, SCARF2, SCN9A, SCRT2, SEPTIN5, SGK1, SGPP2, SIGLEC12, SLC13A4, SLC19A1, SLC25A25, SLC2A3, SLC45A3, SLC46A1,
SLC6A13, SLC7A8, SLCO4A1, SLFNL1, SMIM3, SOCS1, SOCS2, SOCS3, SPIRE2, SPOCK2, SPRY4, ST3GAL4, TAFA2, TAGLN, TBPL1, TCAM1P, TCAP, TCF19, TCF7, TFAP4, TIMM8A, TIPIN, TMC6, TMCC2, TMEM158,
TMEM273, TMEM51, TNFAIP8, TNFRSF8, TRAF4, TRIB2, TRMT6, TRPV1, TSEN2, TSPOAP1, TTLL12, UBAC1, UNG, USP20, UTP14A, WI2-1896O14.1, XKR3, ZBTB46, ZCCHC24, ZDHHC11, ZFP2, ZFP36, ZIC2, ZNF239, ZNF77
